timolol-4685
Homo sapiens, Harmonizome dataset CMAP Signatures of Differentially Expressed Genes for Small Molecules

Set type: small molecule perturbation
Association: gene-small molecule associations by differential expression of gene following small molecule perturbation
Measurement: gene expression by microarray

Increased expression (100):
- ALDH1B1 (aldehyde dehydrogenase 1 family member B1)
- ARAP1 (ArfGAP with RhoGAP domain, ankyrin repeat and PH domain 1)
- ARHGEF16 (Rho guanine nucleotide exchange factor 16)
- ART1 (ADP-ribosyltransferase 1)
- ATAT1 (alpha tubulin acetyltransferase 1)
- ATRX (ATRX chromatin remodeler)
- B9D1 (B9 domain containing 1)
- BACH2 (BACH transcriptional regulator 2)
- BEX1 (brain expressed X-linked 1)
- CCNJ (cyclin J)
- CEP295 (centrosomal protein 295)
- CLCN7 (Cl-/H+ antiporter 7)
- CNGB3 (cyclic nucleotide gated channel subunit beta 3)
- CNNM2 (cyclin and CBS domain divalent metal cation transport mediator 2)
- COL6A1 (collagen type VI alpha 1 chain)
- COPG2IT1 (COPG2 imprinted transcript 1)
- CPN2 (carboxypeptidase N subunit 2)
- CPS1 (carbamoyl-phosphate synthase 1)
- CRKL (CRK like proto-oncogene, adaptor protein)
- CRYBG2 (crystallin beta-gamma domain containing 2)
- CSF1R (colony stimulating factor 1 receptor)
- CXCR4 (C-X-C motif chemokine receptor 4)
- DCAF11 (DDB1 and CUL4 associated factor 11)
- DGCR2 (DiGeorge syndrome critical region gene 2)
- DGKA (diacylglycerol kinase alpha)
- E2F4 (E2F transcription factor 4)
- ECE1 (endothelin converting enzyme 1)
- EDIL3 (EGF like and discoidin domains 3)
- ETAA1 (ETAA1 activator of ATR kinase)
- ETV1 (ETS variant transcription factor 1)
- EZH1 (enhancer of zeste 1 polycomb repressive complex 2 subunit)
- FDPS (farnesyl diphosphate synthase)
- FKRP (fukutin related protein)
- FZD1 (frizzled class receptor 1)
- GGA2 (golgi associated, gamma adaptin ear containing, ARF binding protein 2)
- GNAQ (G protein subunit alpha q)
- GOLGA2 (golgin A2)
- GPR21 (G protein-coupled receptor 21)
- GUSBP3 (GUSB pseudogene 3)
- HNRNPA3P1 (heterogeneous nuclear ribonucleoprotein A3 pseudogene 1)
- HOMER3 (homer scaffold protein 3)
- HSP90B1 (heat shock protein 90 beta family member 1)
- IGFBP7 (insulin like growth factor binding protein 7)
- KLF4 (KLF transcription factor 4)
- LAMC2 (laminin subunit gamma 2)
- LARP7 (La ribonucleoprotein 7, transcriptional regulator)
- LINC00652 (long independently transcribed non-coding RNA 652)
- LINC02249 (long independently transcribed non-coding RNA 2249)
- MAP1B (microtubule associated protein 1B)
- MAPKAPK2 (MAPK activated protein kinase 2)
- MDFIC (MyoD family inhibitor domain containing)
- MEF2C (myocyte enhancer factor 2C)
- MINDY2 (MINDY lysine 48 deubiquitinase 2)
- MUC4 (mucin 4, cell surface associated)
- NEK9 (NIMA related kinase 9)
- NNT (nicotinamide nucleotide transhydrogenase)
- NRL (neural retina leucine zipper)
- OAZ3 (ornithine decarboxylase antizyme 3)
- OGFR (opioid growth factor receptor)
- PAQR5 (progestin and adipoQ receptor family member 5)
- PATZ1 (POZ/BTB and AT hook containing zinc finger 1)
- PAX9 (paired box 9)
- PDE4D (phosphodiesterase 4D)
- PDGFA (platelet derived growth factor subunit A)
- PI4K2A (phosphatidylinositol 4-kinase type 2 alpha)
- PIK3R3 (phosphoinositide-3-kinase regulatory subunit 3)
- PITX1 (paired like homeodomain 1)
- PKN2 (protein kinase N2)
- PTPRN2 (protein tyrosine phosphatase receptor type N2)
- PVR (PVR cell adhesion molecule)
- RBMS3 (RNA binding motif single stranded interacting protein 3)
- RNGTT (RNA guanylyltransferase and 5'-phosphatase)
- SARM1 (sterile alpha and TIR motif containing 1)
- SEC14L4 (SEC14 like lipid binding 4)
- SELENOP (selenoprotein P)
- SEMA3F (semaphorin 3F)
- SEMA4F (ssemaphorin 4F)
- SERPINE1 (serpin family E member 1)
- SKP2 (S-phase kinase associated protein 2)
- SLC17A5 (solute carrier family 17 member 5)
- SLC34A2 (solute carrier family 34 member 2)
- SLC9A8 (solute carrier family 9 member A8)
- SOCS3 (suppressor of cytokine signaling 3)
- SRC (SRC proto-oncogene, non-receptor tyrosine kinase)
- SSX3 (SSX family member 3)
- STS (steroid sulfatase)
- STX7 (syntaxin 7)
- TBL1XR1 (TBL1X/Y related 1)
- TMED2 (transmembrane p24 trafficking protein 2)
- TNFAIP3 (TNF alpha induced protein 3)
- TP53I11 (tumor protein p53 inducible protein 11)
- TP63 (tumor protein p63)
- TTLL4 (tubulin tyrosine ligase like 4)
- TUBA3C (tubulin alpha 3c)
- VASH1 (vasohibin 1)
- ZMYND8 (zinc finger MYND-type containing 8)
- ZNF215 (zinc finger protein 215)
- ZNF268 (zinc finger protein 268)
- ZNF695 (zinc finger protein 695)
- ZNF75D (zinc finger protein 75D)

Decreased expression (98):
- A4GALT (alpha 1,4-galactosyltransferase (P1PK blood group))
- ABCG2 (ATP binding cassette subfamily G member 2 (JR blood group))
- AMT (aminomethyltransferase)
- AOC2 (amine oxidase copper containing 2)
- ARL14 (ARF like GTPase 14)
- ASAP1-IT1 (ASAP1 intronic transcript 1)
- BET1L (Bet1 golgi vesicular membrane trafficking protein like)
- BTN3A2 (butyrophilin subfamily 3 member A2)
- C22orf46P (chromosome 22 open reading frame 46, pseudogene)
- CASP5 (caspase 5)
- CASS4 (Cas scaffold protein family member 4)
- CCDC85C (coiled-coil domain containing 85C)
- CD68 (CD68 molecule)
- CEL (carboxyl ester lipase)
- CELA2A (chymotrypsin like elastase 2A)
- CHRNA10 (cholinergic receptor nicotinic alpha 10 subunit)
- CMKLR2 (chemerin chemokine-like receptor 2)
- CNN1 (calponin 1)
- COL7A1 (collagen type VII alpha 1 chain)
- CRLF1 (cytokine receptor like factor 1)
- CYP7B1 (cytochrome P450 family 7 subfamily B member 1)
- CYSLTR1 (cysteinyl leukotriene receptor 1)
- DNAJC28 (DnaJ heat shock protein family (Hsp40) member C28)
- ELMO3 (engulfment and cell motility 3)
- ELOA2 (elongin A2)
- ERO1B (endoplasmic reticulum oxidoreductase 1 beta)
- EYA3 (EYA transcriptional coactivator and phosphatase 3)
- EYA4 (EYA transcriptional coactivator and phosphatase 4)
- FLJ21369
- FMO4 (flavin containing dimethylaniline monoxygenase 4)
- FRMD8 (FERM domain containing 8)
- FRMPD1 (FERM and PDZ domain containing 1)
- GABRA2 (gamma-aminobutyric acid type A receptor subunit alpha2)
- GLS2 (glutaminase 2)
- GNA14 (G protein subunit alpha 14)
- GNG3 (G protein subunit gamma 3)
- GPR27 (G protein-coupled receptor 27)
- GSTA3 (glutathione S-transferase alpha 3)
- GUCY1B2 (guanylate cyclase 1 soluble subunit beta 2 (pseudogene))
- H1-4 (H1.4 linker histone, cluster member)
- H1-6 (H1.6 linker histone, cluster member)
- H3C11 (H3 clustered histone 11)
- HSPA1L (heat shock protein family A (Hsp70) member 1 like)
- IFT54 (intraflagellar transport 54)
- IGFBP1 (insulin like growth factor binding protein 1)
- IGKV3-20 (immunoglobulin kappa variable 3-20)
- IL12RB1 (interleukin 12 receptor subunit beta 1)
- IL24 (interleukin 24)
- IL32 (interleukin 32)
- IRF2BP1 (interferon regulatory factor 2 binding protein 1)
- ITGB7 (integrin subunit beta 7)
- KCNMB4 (potassium calcium-activated channel subfamily M regulatory beta subunit 4)
- KRT20 (keratin 20)
- KRT31 (keratin 31)
- LHPP (phospholysine phosphohistidine inorganic pyrophosphate phosphatase)
- LINC00472 (long independently transcribed non-coding RNA 472)
- LY6D (lymphocyte antigen 6 family member D)
- LY96 (lymphocyte antigen 96)
- MBL1P (mannose binding lectin 1, pseudogene)
- MDFI (MyoD family inhibitor)
- MGP (matrix Gla protein)
- MRPL41 (mitochondrial ribosomal protein L41)
- MRPL52 (mitochondrial ribosomal protein L52)
- MTSS2 (MTSS I-BAR domain containing 2)
- MUC3B (mucin 3B, cell surface associated)
- MYOZ3 (myozenin 3)
- NHERF1 (NHERF family PDZ scaffold protein 1)
- NID2 (nidogen 2)
- NTF3 (neurotrophin 3)
- NTSR1 (neurotensin receptor 1)
- NUP62CL (nucleoporin 62 C-terminal like)
- OCA2 (OCA2 melanosomal transmembrane protein)
- OLFM4 (olfactomedin 4)
- OR1G1 (olfactory receptor family 1 subfamily G member 1)
- PADI1 (peptidyl arginine deiminase 1)
- PDE11A (phosphodiesterase 11A)
- PMCHL1 (pro-melanin concentrating hormone like 1 (pseudogene))
- PPFIA4 (PPFI scaffold protein A4)
- PRKG2 (protein kinase cGMP-dependent 2)
- PRM2 (protamine 2)
- RIBC2 (RIB43A domain with coiled-coils 2)
- RNF2 (ring finger protein 2)
- RSPH14 (radial spoke head 14 homolog)
- SCAI (suppressor of cancer cell invasion)
- SCGB2A2 (secretoglobin family 2A member 2)
- SCN1B (sodium voltage-gated channel beta subunit 1)
- SFTPA2 (surfactant protein A2)
- SGK2 (serum/glucocorticoid regulated kinase 2)
- SH3GL2 (SH3 domain containing GRB2 like 2, endophilin A1)
- SLC17A2 (solute carrier family 17 member 2)
- SLC9A3 (solute carrier family 9 member A3)
- SMR3A (submaxillary gland androgen regulated protein 3A)
- SPATA1 (spermatogenesis associated 1)
- TMEM40 (transmembrane protein 40)
- VPS50 (VPS50 subunit of EARP/GARPII complex)
- ZNF37BP (zinc finger protein 37B, pseudogene)
- ZNF428 (zinc finger protein 428)
- ZNF529 (zinc finger protein 529)
